Gene list: CPC006 HEPG2 6H-parthenolide-10.0
Species: Homo sapiens
Database: Enrichr library LINCS L1000 Chem Pert
Set type: genes differentially expressed after treatment with a drug or compound
Resource: https://clue.io/

Up-regulated or higher (49):
- AASS (aminoadipate-semialdehyde synthase)
- ADH5 (alcohol dehydrogenase 5 (class III), chi polypeptide)
- AKAP8L (A-kinase anchoring protein 8 like)
- ANGPT2 (angiopoietin 2)
- APOE (apolipoprotein E)
- AQP1 (aquaporin 1 (Colton blood group))
- BBX (BBX high mobility group box domain containing)
- BNC2 (basonuclin zinc finger protein 2)
- C1orf35 (chromosome 1 open reading frame 35)
- C5 (complement C5)
- CCL25 (C-C motif chemokine ligand 25)
- CDH3 (cadherin 3)
- CHMP1B (charged multivesicular body protein 1B)
- CNPY2 (canopy FGF signaling regulator 2)
- COL1A1 (collagen type I alpha 1 chain)
- CTF1 (cardiotrophin 1)
- CUL4B (cullin 4B)
- CUL5 (cullin 5)
- CXCL10 (C-X-C motif chemokine ligand 10)
- DDR1 (discoidin domain receptor tyrosine kinase 1)
- DERA (deoxyribose-phosphate aldolase)
- DICER1 (dicer 1, ribonuclease III)
- EID1 (EP300 interacting inhibitor of differentiation 1)
- ETHE1 (ETHE1 persulfide dioxygenase)
- FBXL6 (F-box and leucine rich repeat protein 6)
- GRM1 (glutamate metabotropic receptor 1)
- HEMK1 (HemK methyltransferase 1, mitochondrial release factors N(5)-glutamine)
- HSP90B1 (heat shock protein 90 beta family member 1)
- IGF2R (insulin like growth factor 2 receptor)
- IGHM (immunoglobulin heavy constant mu)
- ITGB3 (integrin subunit beta 3)
- KLHL21 (kelch like family member 21)
- NPHP4 (nephrocystin 4)
- PHC1 (polyhomeotic homolog 1)
- PHGDH (phosphoglycerate dehydrogenase)
- PTK2B (protein tyrosine kinase 2 beta)
- RAB15 (RAB15, member RAS oncogene family)
- RBM15B (RNA binding motif protein 15B)
- RPAIN (RPA interacting protein)
- SCP2 (sterol carrier protein 2)
- SH3BP5 (SH3 domain binding protein 5)
- SYNGR3 (synaptogyrin 3)
- TIPARP (TCDD inducible poly(ADP-ribose) polymerase)
- TLCD3A (TLC domain containing 3A)
- TMEM267 (transmembrane protein 267)
- UBE2L6 (ubiquitin conjugating enzyme E2 L6)
- YJU2 (YJU2 splicing factor homolog)
- ZNF365 (zinc finger protein 365)
- ZNF586 (zinc finger protein 586)

Down-regulated or lower (62):
TEAD3, ITGA6, C6orf62, NRP1, CCDC40, ICAM3, DAZAP1, ASB4, HNRNPH2, DNPH1, GAR1, PPIB, CD24, GABBR2, PSMD10, BBIP1, PAGR1, RENBP, DNTTIP2, HDAC6, ITGA5, CALHM2, BEND5, LOC100499177, RPA1,
DCPS, TFEB, SESN1, AGPAT1, DRD1, EXOSC4, BAHD1, ATP2A3, CALM1, KNOP1, DCP1A, CCDC33, HCG4B, PTPN13, LRPAP1, PLEKHH3, AAK1, PPID, LPCAT4, FBLN1, ADGRB1, DDX18, CA4, DAXX, FGA,
MBNL1, ALDH3B1, ANKRD34C, RTN3, SPAG7, CALML4, CTTN, ITCH, ZFAND5, PNLIPRP2, SKP1, LILRB3
